Gene list: LJP007 MCF7 24H-INK-128-0.37
Species: Homo sapiens
Database: Enrichr library LINCS L1000 Chem Pert
Set type: genes differentially expressed after treatment with a drug or compound
Resource: https://clue.io/

Up-regulated or higher (133):
ACKR3, ADGRG6, AGR2, AMIGO2, ANXA3, BASP1, CCDC92, CCNG1, CCNG2, CD200, CD9, CDK19, CEACAM5, CEACAM6, CELF2, CFTR, CHGB, CRISP3, CYFIP2, DACH1, DARS1, DCLK1, DCN, DEPTOR, DKK3,
EIF4B, ELF1, ERBB2, ERBB3, ERBB4, FBXW4, FHL2, FOXO1, FOXO3, FOXO4, FXYD3, GATA3, GBP2, GOLGA8A, GPNMB, GPR137B, GSTZ1, H1-0, H2AC25, H2AC6, HBP1, HLA-DQA1, HNMT, IFI6, IFITM1,
IFITM2, IGBP1, IMPDH2, INHBB, INPP4B, IRS1, ITGB5, LETMD1, LPIN1, MAFF, MARCKS, MLPH, MTA1, MTSS1, MTUS1, MX1, MX2, MXI1, MYC, MYO6, N4BP2L1, N4BP2L2, NAV2, NEBL, NID1,
NKG7, NOP53, NRIP1, OLFM4, PALLD, PAN2, PAPSS2, PDCD4, PEG3, PERP, PIK3IP1, PLCB4, PLEKHA5, POLR1D, PPL, QARS, QPCT, RAP1GAP, RBPMS, RGS5, RND3, RPL22, RPS4Y1, S100A14, SAMD4A,
SAT1, SCCPDH, SCUBE2, SELENOP, SEMA3B, SEPTIN10, SH3YL1, SLC2A10, SLC38A1, SLC39A6, SMAD3, SNHG32, SPATA20, SPOCK1, SQSTM1, ST6GALNAC2, TACSTD2, TBC1D9, TBX3, TFAP2B, TFF1, TGM2, TJP2, TMC5, TPP1,
TRIM8, TSPAN4, UPF3A, WIPI1, WSB1, YPEL5, ZMYM2, ZNF91

Down-regulated or lower (108):
- MAGEA6 (MAGE family member A6)
- HOXC10 (homeobox C10)
- RBP1 (retinol binding protein 1)
- BAG2 (BAG cochaperone 2)
- IMPA2 (inositol monophosphatase 2)
- VDAC3 (voltage dependent anion channel 3)
- PTTG1 (PTTG1 regulator of sister chromatid separation, securin)
- AGT (angiotensinogen)
- TAGLN2 (transgelin 2)
- C3 (complement C3)
- TSPAN13 (tetraspanin 13)
- ID3 (inhibitor of DNA binding 3)
- SLC16A3 (solute carrier family 16 member 3)
- CIT (citron rho-interacting serine/threonine kinase)
- GINS1 (GINS complex subunit 1)
- LMO2 (LIM domain only 2)
- IMPA1 (inositol monophosphatase 1)
- SKP2 (S-phase kinase associated protein 2)
- ZWINT (ZW10 interacting kinetochore protein)
- ENO1 (enolase 1)
- MYCBP (MYC binding protein)
- RAD51C (RAD51 paralog C)
- TRIP13 (thyroid hormone receptor interactor 13)
- ENDOD1 (endonuclease domain containing 1)
- FKBP1A (FKBP prolyl isomerase 1A)
- SERPINA1 (serpin family A member 1)
- SLPI (secretory leukocyte peptidase inhibitor)
- F3 (coagulation factor III, tissue factor)
- TPM4 (tropomyosin 4)
- TMEM100 (transmembrane protein 100)
- YKT6 (YKT6 vesicular SNARE protein)
- FAH (fumarylacetoacetate hydrolase)
- HEY1 (hes related family bHLH transcription factor with YRPW motif 1)
- BIRC5 (baculoviral IAP repeat containing 5)
- BZW2 (basic leucine zipper and W2 domains 2)
- KIF14 (kinesin family member 14)
- NTRK2 (neurotrophic receptor tyrosine kinase 2)
- CCND3 (cyclin D3)
- JPT1 (Jupiter microtubule associated homolog 1)
- CALM1 (calmodulin 1)
- ITGAE (integrin subunit alpha E)
- ATAD2 (ATPase family AAA domain containing 2)
- EIF1AX (eukaryotic translation initiation factor 1A X-linked)
- RRM2 (ribonucleotide reductase regulatory subunit M2)
- CDKN3 (cyclin dependent kinase inhibitor 3)
- SFTPA2 (surfactant protein A2)
- DOK5 (docking protein 5)
- GAL (galanin and GMAP prepropeptide)
- DTL (denticleless E3 ubiquitin protein ligase adapter)
- MTMR2 (myotubularin related protein 2)
- POLE2 (DNA polymerase epsilon 2, accessory subunit)
- IL13RA2 (interleukin 13 receptor subunit alpha 2)
- CHORDC1 (cysteine and histidine rich domain containing 1)
- MCAM (melanoma cell adhesion molecule)
- TCTN1 (tectonic family member 1)
- PLK1 (polo like kinase 1)
- MELK (maternal embryonic leucine zipper kinase)
- MYBL1 (MYB proto-oncogene like 1)
- GFAP (glial fibrillary acidic protein)
- GRWD1 (glutamate rich WD repeat containing 1)
- ITM2A (integral membrane protein 2A)
- PBK (PDZ binding kinase)
- SLC7A5 (solute carrier family 7 member 5)
- GGH (gamma-glutamyl hydrolase)
- CA2 (carbonic anhydrase 2)
- AQP4 (aquaporin 4)
- CENPU (centromere protein U)
- PHGDH (phosphoglycerate dehydrogenase)
- MAGEA12 (MAGE family member A12)
- CCNE2 (cyclin E2)
- CBR1 (carbonyl reductase 1)
- CDK1 (cyclin dependent kinase 1)
- SFTPB (surfactant protein B)
- MEF2C (myocyte enhancer factor 2C)
- CSRP2 (cysteine and glycine rich protein 2)
- PDZK1 (PDZ domain containing 1)
- NUSAP1 (nucleolar and spindle associated protein 1)
- COL9A3 (collagen type IX alpha 3 chain)
- LMNB1 (lamin B1)
- UBE2S (ubiquitin conjugating enzyme E2 S)
- NMU (neuromedin U)
- FABP5 (fatty acid binding protein 5)
- AKR1B10 (aldo-keto reductase family 1 member B10)
- GABPB1 (GA binding protein transcription factor subunit beta 1)
- MAGEA3 (MAGE family member A3)
- TPSAB1 (tryptase alpha/beta 1)
- FOLR1 (folate receptor alpha)
- CCT5 (chaperonin containing TCP1 subunit 5)
- GINS2 (GINS complex subunit 2)
- MOCS2 (molybdenum cofactor synthesis 2)
- FEN1 (flap structure-specific endonuclease 1)
- RAB5C (RAB5C, member RAS oncogene family)
- GATAD2A (GATA zinc finger domain containing 2A)
- CDC20 (cell division cycle 20)
- CDC6 (cell division cycle 6)
- S100A9 (S100 calcium binding protein A9)
- ADISSP (adipose secreted signaling protein)
- LMO4 (LIM domain only 4)
- CLTC (clathrin heavy chain)
- TUBB3 (tubulin beta 3 class III)
- LAPTM4B (lysosomal protein transmembrane 4 beta)
- MALL (mal, T cell differentiation protein like)
- PODXL (podocalyxin like)
- FABP7 (fatty acid binding protein 7)
- MYBL2 (MYB proto-oncogene like 2)
- CD34 (CD34 molecule)
- ARHGDIA (Rho GDP dissociation inhibitor alpha)
- S100A8 (S100 calcium binding protein A8)
